Increased drug resistance in A-549, Formaldehyde 150.0 µM
Homo sapiens, BioGRID ORCS

KO of the hit gene results in increased resistance to formaldehyde, HCHO

Cells: A-549 (Lung Cancer Cell Line)
Setup: Drug Exposure, 10 Days, Formaldehyde 150.0 µM
Phenotype: response to chemicals
Library: GECKO (CRISPRn, knockout, Cas9)
Format: Pool, positive selection
Genes scored: 227
Analysis: RIGER
Study: Tian M (2023), PMID 36584827

Hits (227):
NF2, WLS, PMS1, CACNA1C, FAM193A, BSND, MKNK1, TMC5, PTPRF, SORBS1, SMOX, LGALS12, TMEM260, STRN3, RHCE, FGF13, CDC20B, DPF1, CDH16, CCNA1, METTL26, TRPT1, ANKRD55, TMEM200A, SLC12A8,
ATG12, ATP5MK, SCN8A, CD1E, MID2, NPNT, ELN, QRSL1, MELK, MLH1, UGT1A9, EIF2B4, RTN3, PDHA1, ASS1, PSMA5, HMGA2, CSTA, OGDH, STAT4, CAMK2B, ZIC4, MSL3, LRPPRC, MKX,
PTPN13, NR1H4, ENTPD1, SCUBE2, SCML1, DNAH1, RAB6A, CHAC1, PEBP1, KCTD18, IP6K2, NT5E, FRY, TFR2, LAMA5, CLDN16, TP53, IZUMO4, ARHGAP25, NDRG4, CAVIN2, FSHR, NLRP9, DUSP2, CLEC3A,
NFAT5, APBB2, MPND, PROK2, RTN4, EP300, EFEMP1, BRDT, HGF, VPS8, GPAT3, TCF15, NRDC, CD44, NDP, AGAP1, KMT5C, DDIAS, ITGA7, TSHZ2, ABCC4, NIPBL, IKBKB, PRLR, PRMT9,
AASS, FOXP1, CMPK2, HHIPL2, IDH3B, DDX21, BIRC5, UBE2K, IL22, DAOA, APH1A, ADCYAP1R1, BSDC1, TTLL2, RAP1A, ABCA1, STEAP3, TCEA3, ODF2, HMOX2, KIF13A, SPINK5, KCNA10, CHURC1, CRYL1,
UNC5C, CMIP, CD300A, GTF3C3, NFAM1, RCAN3, ALPL, NPFFR1, RAB37, VGLL3, PDGFA, NIT1, ESR2, OSBPL3, LINGO2, PFKFB3, DEPDC5, HDAC10, ADGRE3, CDK4, P2RY14, TOLLIP, PCBP4, TNKS2, XRCC4,
MAP1B, LHFPL7, ASXL3, ACTN1, FAM186A, 45179, LGALSL, PDZRN3, SIRPG, LDLR, BAIAP2, SCAF11, BMAL2, NYAP1, IQCJ, HTR3A, RAPGEF1, PBXIP1, TM9SF1, TARBP2, SCYL1, OR2T29, DDC, CGB1, LRRFIP2,
CNTLN, FAM184A, CD22, MED16, SYNRG, PML, EAF2, GPT, PLTP, PROM1, DRG2, TMED3, CATSPER2, KLHDC2, RAP1GDS1, CCDC91, ALKBH4, PLAAT5, NEFM, KIF3C, SCGB1A1, SLC37A2, COMMD7, LINC01588, ABHD17B,
IQCN, ETFA, OBI1, TRIM6, TBX1, TNFSF12-TNFSF13, ZNF557, ARRB1, KLHDC7B, IFNK, OR2Z1, OR5AK2, SERTAD3, SLC25A38, ATRX, YBX2, TBX3, CYP3A5, CYP21A2, DCDC2B, FAM47C, SUPT20H, UBTF, FADS1, OR2K2,
CACNB3, SLC35E2B
